Decreased resistance to drug in CH12F3, 6-Mercaptopurine 0.5 µM
Mus musculus, BioGRID ORCS

The authors combined chemical screens using 36 DNA-damaging compounds with targeted CRISPR knockout screens focused on 414 DNA repair genes in the mouse CH12F3 lymphoma cell line.

Cells: CH12F3 (Lymphoma Cell Line)
Setup: Drug Exposure, 12 Days, 6-Mercaptopurine 0.5 µM
Phenotype: response to chemicals
Library: CRISPRn targeted mouse library (Liu, 2020) (CRISPRn, knockout, Cas9)
Format: Pool, negative selection
Genes scored: 566
Analysis: MaGeCK
Hit criterion: Score.1 (p-Value) < 0.05 AND Score.2 (FDR) < 0.05
Study: Liu X (2020), PMID 32355287

Hits (27):
- Supt6 (SPT6, histone chaperone and transcription elongation factor): p-Value 4.96e-06
- Fancb (Fanconi anemia, complementation group B): p-Value 4.96e-06
- Trrap (transformation/transcription domain-associated protein): p-Value 4.96e-06
- Fancd2 (Fanconi anemia, complementation group D2): p-Value 4.96e-06
- Polq (polymerase (DNA directed), theta): p-Value 2.48e-05
- Ruvbl2 (RuvB-like AAA ATPase 2): p-Value 2.48e-05
- Rpl13a (ribosomal protein L13A): p-Value 3.47e-05
- Fancg (Fanconi anemia, complementation group G): p-Value 0.000104
- Mcm9 (minichromosome maintenance 9 homologous recombination repair factor): p-Value 0.000213
- Lig1 (ligase I, DNA, ATP-dependent): p-Value 0.000273
- Tonsl (tonsoku-like, DNA repair protein): p-Value 0.000372
- Fancf (Fanconi anemia, complementation group F): p-Value 0.00061
- Pclaf (PCNA clamp associated factor): p-Value 0.00061
- Fancc (Fanconi anemia, complementation group C): p-Value 0.000769
- Xrcc2 (X-ray repair complementing 2): p-Value 0.000819
- Pcna (proliferating cell nuclear antigen): p-Value 0.000849
- Rfwd3 (ring finger and WD repeat domain 3): p-Value 0.00119
- Fancl (Fanconi anemia, complementation group L): p-Value 0.00119
- Fanci (Fanconi anemia, complementation group I): p-Value 0.00133
- Ube2t (ubiquitin-conjugating enzyme E2T): p-Value 0.00136
- Hspd1 (heat shock protein 1 (chaperonin)): p-Value 0.00137
- Mad2l2 (MAD2 mitotic arrest deficient-like 2): p-Value 0.0017
- Hinfp (histone H4 transcription factor): p-Value 0.00193
- Atad5 (ATPase family, AAA domain containing 5): p-Value 0.00218
- Mtor (mechanistic target of rapamycin kinase): p-Value 0.00219
- Ogg1 (8-oxoguanine DNA-glycosylase 1): p-Value 0.0023
- Faap100 (Fanconi anemia core complex associated protein 100): p-Value 0.00233
